24hr thioridazine
Rattus norvegicus, Enrichr library TG GATES 2020

Set type: genes differentially expressed in rat or human cells and tissues after a compound
Resource: https://toxico.nibiohn.go.jp/english/

Genes (213):
6430548M08Rikl, Abcc2, Abcg1, Abhd2, Abhd5, Acbd3, Acsl3, Acss2, Actn1, Aif1, Akip1, Alas1, Alpl, Dao, Apbb1ip, Apol7a, Por, Arid4b, Aspa, BCL2A1A, C1S1, C5ar1, Ca3, Calr, Capg,
Casp1, Cav2, Ccl6, Ccnd1, Ccng2, Cd38, Cd5l, Cd68, Chd1l, Chsy1, Clk2, Cmtm3, Cmtm6, Cnot6l, Cotl1, Crem, Crip1, Cry1, Csf1r, Csrp1, Cyba, Cybb, Cyp17a1, Cyp1a1, Cyp1a2,
Cyp3a23-3a1, Cyp3a9, Dab1, Ddx39b, Dio1, Dolk, Dram1, Edem1, Ednra, Eeig2, Efna1, Ethe1, Evi2b, Fabp5, Fcer1g, Fcgr3a, Fga, Fgf1, Fgl2, Fkbp11, Flii, Gbp2, Gbp7, Gckr, Gls,
Gpt, Gsta3, Hat1, Hck, Hdac2, Hnrnpa3, Hpgds, Hsd17b7, Hspa5, Hyls1, Hyou1, Ifgga2l1, IFI211, Ifitm1, Ifitm3, Igsf6, Il1b, Inhba, Inhbc, Iqgap1, Itgal, Itgb2, Kif23, Kifc2, Klf6,
Klkb1, Krt10, Lcp1, Lgals3, Lgals3bp, LOC100910973, LOC100912093, LOC102547184, LOC501038, Lpxn, Ly6e, Lyz2, Marcks, Mat2a, MCHM2, Mcm3, Mcm4, Mcm6, Mcm7, Ms4a6a, Msn, Mturn, Mx2, Myc, Nectin2,
Nfam1, Nfat5, Nktr, Nox4, Nr1d2, Nrep, Oaf, Pabpn1, Papss1, Pclaf, Pdia4, Pdia6, Pfkp, Pgap2, Pik3r1, Pla2g12a, Pla2g4a, Pld4, Plek, Plekhb1, Plvap, Pnn, Prkcb, Procr, PRSS43,
Psma7, Psmb10, Psmb8, Psmb9, Ptgis, Ptgs1, Ptprc, Pycard, Rad23a, RBM12B1, Rbm39, Rbm5, RGD1559600, Rprm, RPS4L, Rrm1, RT1-S3, Scnn1a, Selenoh, Sh3bgrl3, Slc15a3, Slc17a2, Slc25a24, Slc26a1, Slc28a2,
Slc34a2, Slc39a7, Slc8a1, Slco1a4, Slfn3, Snx14, Stac3, Stambpl1, Stat1, Sult1c3, Tagln2, Tap1, Tars1, Tent5a, Tifa, Tlr1, Tmed3, Tmem263, Tnrc6a, TRIM34B, Trim5, Ttc8, Tubb5, Tyrobp, Ugt2a1,
Ugt2b1, Ugt2b34l1, Uhrf1, Usp1, Usp2, Vav2, Vim, Vopp1, Wtap, Xiap, Zfp354a, Zfp367, Zfp933
